Organism: Homo sapiens
Source: Harmonizome dataset Tahoe Therapeutics Tahoe 100M Perturbation Atlas
Set type: drug perturbation
Association: gene-drug perturbation associations by differential expression of gene following drug perturbation
Measurement: gene expression by RNA-seq

Increased expression (100):
NDRG1, LYZ, LOC102724023, MYH14, ATP1B1, PTMA, FTH1, PKM, LDHA, KRT18, KRT19, SLC12A2, SERPINA1, B2M, VEGFA, SLC2A1, EGR1, PGK1, ST3GAL1, LAMA4, LRRFIP1, ENO1, P4HB, SCD, GNPDA1,
DNM2, POTEF, MKI67, PITPNC1, SRRM2, CA12, PDIA3, HLA-A, EEF2, WASF2, ID1, MUC5AC, SNTB1, RPL3, AHNAK, RBCK1, NCOR2, RPS12, ZMYND8, SYNE2, KLK10, TJP2, PTPN12, SET, TPI1,
SEPTIN9, TUBB4B, CD44, TOP2A, SULF2, CLDN4, ACACA, GMDS, B4GALT5, ZFP36, ITGA6, FAT1, EIF4G1, BAIAP2L1, ENO2, LRP8, EEF1G, CENPF, FAM13A, TPM3, DSPP, ROCK2, CD63, VIM, HDGF,
S100P, KLF10, HSP90AB1, PPDPF, TSPAN3, ABCC3, AGRN, ZFP36L1, CUX1, TBC1D8, ANXA11, MYO18A, CA9, DIAPH2, RPS8, TMC5, RAI14, PDIA6, PAQR5, CLMB, ZMIZ1, MUC13, AKAP12, MSN, UACA

Decreased expression (100):
- EXT1 (exostosin glycosyltransferase 1)
- HSP90B1 (heat shock protein 90 beta family member 1)
- TXNRD1 (thioredoxin reductase 1)
- HSPA5 (heat shock protein family A (Hsp70) member 5)
- ADARB1 (adenosine deaminase RNA specific B1)
- RPLP1 (ribosomal protein lateral stalk subunit P1)
- GPRC5A (G protein-coupled receptor class C group 5 member A)
- TNFRSF21 (TNF receptor superfamily member 21)
- LMO7 (LIM domain 7)
- EZR (ezrin)
- TPT1 (tumor protein, translationally-controlled 1)
- NFKBIZ (NFKB inhibitor zeta)
- GARS1 (glycyl-tRNA synthetase 1)
- SLC7A11 (solute carrier family 7 member 11)
- RPS24 (ribosomal protein S24)
- VCL (vinculin)
- RBM39 (RNA binding motif protein 39)
- RPLP2 (ribosomal protein lateral stalk subunit P2)
- RPS19 (ribosomal protein S19)
- RPS16 (ribosomal protein S16)
- ACTN4 (actinin alpha 4)
- PDIA4 (protein disulfide isomerase family A member 4)
- RPS21 (ribosomal protein S21)
- TJP1 (tight junction protein 1)
- ATXN1 (ataxin 1)
- PAN3 (poly(A) specific ribonuclease subunit PAN3)
- NAMPT (nicotinamide phosphoribosyltransferase)
- ASNS (asparagine synthetase (glutamine-hydrolyzing))
- KDM3A (lysine demethylase 3A)
- RAD21 (RAD21 cohesin complex component)
- DSCAM (DS cell adhesion molecule)
- RPS11 (ribosomal protein S11)
- TUFT1 (tuftelin 1)
- TNFRSF10B (TNF receptor superfamily member 10b)
- RPL12 (ribosomal protein L12)
- TMEM65 (transmembrane protein 65)
- PTK2 (protein tyrosine kinase 2)
- ANKRD12 (ankyrin repeat domain 12)
- MBNL2 (muscleblind like splicing regulator 2)
- EXPH5 (exophilin 5)
- KLF6 (KLF transcription factor 6)
- RPL32 (ribosomal protein L32)
- JMJD1C (jumonji domain containing 1C)
- IFRD1 (interferon related developmental regulator 1)
- ZSWIM6 (zinc finger SWIM-type containing 6)
- MYO1E (myosin IE)
- OGA (O-GlcNAcase)
- FBXO32 (F-box protein 32)
- CTNND1 (catenin delta 1)
- RTN3 (reticulon 3)
- IMMP2L (inner mitochondrial membrane peptidase subunit 2)
- RB1CC1 (RB1 inducible coiled-coil 1)
- TES (testin LIM domain protein)
- CTNNA1 (catenin alpha 1)
- DNAJC3 (DnaJ heat shock protein family (Hsp40) member C3)
- ARHGAP32 (Rho GTPase activating protein 32)
- GCLC (glutamate-cysteine ligase catalytic subunit)
- MYL12B (myosin light chain 12B)
- NAP1L1 (nucleosome assembly protein 1 like 1)
- SPRED2 (sprouty related EVH1 domain containing 2)
- RPL28 (ribosomal protein L28)
- NSMCE2 (NSE2 SUMO ligase component of SMC5/6 complex)
- RPL34 (ribosomal protein L34)
- PNRC1 (proline rich nuclear receptor coactivator 1)
- TOP1 (DNA topoisomerase I)
- ERRFI1 (ERBB receptor feedback inhibitor 1)
- SBF2 (SET binding factor 2)
- ATF3 (activating transcription factor 3)
- TSC22D2 (TSC22 domain family member 2)
- PDZD8 (PDZ domain containing 8)
- MBNL1 (muscleblind like splicing regulator 1)
- HNRNPA2B1 (heterogeneous nuclear ribonucleoprotein A2/B1)
- RPLP0 (ribosomal protein lateral stalk subunit P0)
- PRKN (parkin RBR E3 ubiquitin protein ligase)
- CEMIP2 (cell migration inducing hyaluronidase 2)
- RPS5 (ribosomal protein S5)
- ZBTB20 (zinc finger and BTB domain containing 20)
- PELI1 (pellino E3 ubiquitin protein ligase 1)
- RPL18 (ribosomal protein L18)
- BTBD9 (BTB domain containing 9)
- ZMYM2 (zinc finger MYM-type containing 2)
- SQSTM1 (sequestosome 1)
- NEK7 (NIMA related kinase 7)
- MBD5 (methyl-CpG binding domain protein 5)
- CANX (calnexin)
- RPL5 (ribosomal protein L5)
- FOXO3 (forkhead box O3)
- AP2B1 (adaptor related protein complex 2 subunit beta 1)
- PREPL (prolyl endopeptidase like)
- APLP2 (amyloid beta precursor like protein 2)
- PPP6R3 (protein phosphatase 6 regulatory subunit 3)
- NEDD4L (NEDD4 like E3 ubiquitin protein ligase)
- UBL3 (ubiquitin like 3)
- DDX5 (DEAD-box helicase 5)
- HDLBP (high density lipoprotein binding protein)
- SMYD3 (SET and MYND domain containing 3)
- ZFAND3 (zinc finger AN1-type containing 3)
- SAMD4A (sterile alpha motif domain containing 4A)
- CCNI (cyclin I)
- CD55 (CD55 molecule (Cromer blood group))

Gene list: Diammonium Glycyrrhizinate_HT-29
Diammonium Glycyrrhizinate perturbation in HT-29 cell line (Tahoe Therapeutics)
